# probucol-1608

Organism: Homo sapiens
Source: Harmonizome dataset CMAP Signatures of Differentially Expressed Genes for Small Molecules
Set type: small molecule perturbation
Association: gene-small molecule associations by differential expression of gene following small molecule perturbation
Measurement: gene expression by microarray

Increased expression (98):
- ACOT11 (acyl-CoA thioesterase 11)
- ACVRL1 (activin A receptor like type 1)
- ADGRE5 (adhesion G protein-coupled receptor E5)
- ADRB2 (adrenoceptor beta 2)
- AKR7A2 (aldo-keto reductase family 7 member A2)
- AMFR (autocrine motility factor receptor)
- APBB2 (amyloid beta precursor protein binding family B member 2)
- APOBEC3C (apolipoprotein B mRNA editing enzyme catalytic subunit 3C)
- ASAP1-IT1 (ASAP1 intronic transcript 1)
- ASCC1 (activating signal cointegrator 1 complex subunit 1)
- C2CD2L (C2CD2 like)
- CA12 (carbonic anhydrase 12)
- CACYBP (calcyclin binding protein)
- CCL20 (C-C motif chemokine ligand 20)
- CCL4 (C-C motif chemokine ligand 4)
- CD86 (CD86 molecule)
- CIZ1 (CDKN1A interacting zinc finger protein 1)
- CLCN6 (Cl-/H+ antiporter 6)
- CLEC7A (C-type lectin domain containing 7A)
- CS (citrate synthase)
- CSNK1G2 (casein kinase 1 gamma 2)
- CTNS (cystinosin, lysosomal cystine transporter)
- CXCR4 (C-X-C motif chemokine receptor 4)
- DDX28 (DEAD-box helicase 28)
- DNM1 (dynamin 1)
- DUSP2 (dual specificity phosphatase 2)
- EEF1D (eukaryotic translation elongation factor 1 delta)
- EFEMP2 (EGF-like fibulin extracellular matrix protein 2)
- ENO2 (enolase 2)
- F3 (coagulation factor III, tissue factor)
- FAS (Fas cell surface death receptor)
- FN1 (fibronectin 1)
- FOLR1 (folate receptor alpha)
- FPR1 (formyl peptide receptor 1)
- G3BP1 (G3BP stress granule assembly factor 1)
- GPSM3 (G protein signaling modulator 3)
- GRK6 (G protein-coupled receptor kinase 6)
- GSTM4 (glutathione S-transferase mu 4)
- GSTM5 (glutathione S-transferase mu 5)
- HEXIM1 (HEXIM P-TEFb complex subunit 1)
- IFIT1 (interferon induced protein with tetratricopeptide repeats 1)
- IGFBP7 (insulin like growth factor binding protein 7)
- IRF2BP1 (interferon regulatory factor 2 binding protein 1)
- ITGAM (integrin subunit alpha M)
- JUN (Jun proto-oncogene, AP-1 transcription factor subunit)
- KLF10 (KLF transcription factor 10)
- KLF6 (KLF transcription factor 6)
- MAPK8IP3 (mitogen-activated protein kinase 8 interacting protein 3)
- MARK4 (microtubule affinity regulating kinase 4)
- MLXIP (MLX interacting protein)
- MOCS3 (molybdenum cofactor synthesis 3)
- MOSPD2 (motile sperm domain containing 2)
- MSH3 (mutS homolog 3)
- MYL10 (myosin light chain 10)
- NAA80 (N-alpha-acetyltransferase 80, NatH catalytic subunit)
- NCOA3 (nuclear receptor coactivator 3)
- NDST1 (N-deacetylase and N-sulfotransferase 1)
- NFKB2 (nuclear factor kappa B subunit 2)
- NFX1 (nuclear transcription factor, X-box binding 1)
- NINJ1 (ninjurin 1)
- OAS1 (2'-5'-oligoadenylate synthetase 1)
- OSBPL2 (oxysterol binding protein like 2)
- P2RX6 (purinergic receptor P2X 6)
- PAM (peptidylglycine alpha-amidating monooxygenase)
- PCIF1 (phosphorylated CTD interacting factor 1)
- PDP1 (pyruvate dehydrogenase phosphatase catalytic subunit 1)
- PGAP4 (post-GPI attachment to proteins GalNAc transferase 4)
- PGLYRP4 (peptidoglycan recognition protein 4)
- PIK3C2B (phosphatidylinositol-4-phosphate 3-kinase catalytic subunit type 2 beta)
- PLCB2 (phospholipase C beta 2)
- PLOD2 (procollagen-lysine,2-oxoglutarate 5-dioxygenase 2)
- PPP1R16B (protein phosphatase 1 regulatory subunit 16B)
- PSMD9 (proteasome 26S subunit, non-ATPase 9)
- PTK2 (protein tyrosine kinase 2)
- RAB11FIP3 (RAB11 family interacting protein 3)
- RAD17 (RAD17 checkpoint clamp loader component)
- RBM10 (RNA binding motif protein 10)
- RFX5 (regulatory factor X5)
- RGS16 (regulator of G protein signaling 16)
- RIN1 (Ras and Rab interactor 1)
- RNGTT (RNA guanylyltransferase and 5'-phosphatase)
- SF3A2 (splicing factor 3a subunit 2)
- SHFL (shiftless antiviral inhibitor of ribosomal frameshifting)
- SIDT2 (SID1 transmembrane family member 2)
- SLC50A1 (solute carrier family 50 member 1)
- SLC6A8 (solute carrier family 6 member 8)
- SMAD6 (SMAD family member 6)
- SMAD7 (SMAD family member 7)
- SNX11 (sorting nexin 11)
- SPG7 (SPG7 matrix AAA peptidase subunit, paraplegin)
- SPN (sialophorin)
- TAF12 (TATA-box binding protein associated factor 12)
- TMEM45A (transmembrane protein 45A)
- UNC119B (unc-119 lipid binding chaperone B)
- USF2 (upstream transcription factor 2, c-fos interacting)
- YES1 (YES proto-oncogene 1, Src family tyrosine kinase)
- ZBTB48 (zinc finger and BTB domain containing 48)
- ZNF408 (zinc finger protein 408)

Decreased expression (99):
- ACOT8 (acyl-CoA thioesterase 8)
- ACVR2A (activin A receptor type 2A)
- AGO3 (argonaute RISC catalytic component 3)
- ANKRD27 (ankyrin repeat domain 27)
- ANTKMT (adenine nucleotide translocase lysine methyltransferase)
- AP1B1 (adaptor related protein complex 1 subunit beta 1)
- ARHGAP10 (Rho GTPase activating protein 10)
- ASTE1 (asteroid structure-specific endonuclease 1)
- ATAD3A (ATPase family AAA domain containing 3A)
- ATG2A (autophagy related 2A)
- BRCC3 (BRCA1/BRCA2-containing complex subunit 3)
- BRD9 (bromodomain containing 9)
- C1GALT1C1 (C1GALT1 specific chaperone 1)
- C9orf40 (chromosome 9 open reading frame 40)
- CACNA2D3 (calcium voltage-gated channel auxiliary subunit alpha2delta 3)
- CARD9 (caspase recruitment domain family member 9)
- CD302 (CD302 molecule)
- CDK5 (cyclin dependent kinase 5)
- CLTCL1 (clathrin heavy chain like 1)
- CRADD (CARD and death domain containing adaptor protein)
- CTDP1 (CTD phosphatase 1)
- DCLRE1A (DNA cross-link repair 1A)
- DCUN1D2 (defective in cullin neddylation 1 domain containing 2)
- DGKD (diacylglycerol kinase delta)
- DGLUCY (D-glutamate cyclase)
- DNAJA4 (DnaJ heat shock protein family (Hsp40) member A4)
- EDAR (ectodysplasin A receptor)
- EIF2S3 (eukaryotic translation initiation factor 2 subunit gamma)
- ELP3 (elongator acetyltransferase complex subunit 3)
- ERF (ETS2 repressor factor)
- FAM222B (family with sequence similarity 222 member B)
- GEMIN6 (gem nuclear organelle associated protein 6)
- GNG10 (G protein subunit gamma 10)
- GNG3 (G protein subunit gamma 3)
- GPATCH2 (G-patch domain containing 2)
- GRM6 (glutamate metabotropic receptor 6)
- HINFP (histone H4 transcription factor)
- HK1 (hexokinase 1)
- IGBP1 (immunoglobulin binding protein 1)
- IL2RG (interleukin 2 receptor subunit gamma)
- IPO13 (importin 13)
- JUNB (JunB proto-oncogene, AP-1 transcription factor subunit)
- KYAT1 (kynurenine aminotransferase 1)
- LSP1 (lymphocyte specific protein 1)
- LUC7L (LUC7 like)
- MBIP (MAP3K12 binding inhibitory protein 1)
- MCAT (malonyl-CoA-acyl carrier protein transacylase)
- MED15 (mediator complex subunit 15)
- MOGS (mannosyl-oligosaccharide glucosidase)
- MON1B (MON1 vesicular trafficking associated B)
- MT1HL1 (metallothionein 1H like 1)
- MTHFD1 (methylenetetrahydrofolate dehydrogenase, cyclohydrolase and formyltetrahydrofolate synthetase 1)
- NAA50 (N-alpha-acetyltransferase 50, NatE catalytic subunit)
- NUBP2 (NUBP iron-sulfur cluster assembly factor 2, cytosolic)
- NUDT9 (nudix hydrolase 9)
- P2RY2 (purinergic receptor P2Y2)
- PAK1IP1 (PAK1 interacting protein 1)
- PCOLCE2 (procollagen C-endopeptidase enhancer 2)
- PELI1 (pellino E3 ubiquitin protein ligase 1)
- PIM2 (Pim-2 proto-oncogene, serine/threonine kinase)
- PITRM1 (pitrilysin metallopeptidase 1)
- PLCB3 (phospholipase C beta 3)
- PNPO (pyridoxamine 5'-phosphate oxidase)
- POP1 (POP1 ribonuclease P/MRP subunit)
- PRMT3 (protein arginine methyltransferase 3)
- PRRG4 (proline rich and Gla domain 4)
- PSKH1 (protein serine kinase H1)
- PTBP2 (polypyrimidine tract binding protein 2)
- PTOV1 (PTOV1 extended AT-hook containing adaptor protein)
- RDH14 (retinol dehydrogenase 14)
- RNF126 (ring finger protein 126)
- RPL39L (ribosomal protein L39 like)
- RPS14P3 (ribosomal protein S14 pseudogene 3)
- SERTAD3 (SERTA domain containing 3)
- SLC27A3 (solute carrier family 27 member 3)
- SLC36A1 (solute carrier family 36 member 1)
- SLC61A1 (solute carrier family 61 member 1)
- SPX (spexin hormone)
- STAC (SH3 and cysteine rich domain)
- TACC3 (transforming acidic coiled-coil containing protein 3)
- TBC1D31 (TBC1 domain family member 31)
- TBL1XR1 (TBL1X/Y related 1)
- TIGAR (TP53 induced glycolysis regulatory phosphatase)
- TMEM39A (transmembrane protein 39A)
- TOPORS (TOP1 binding arginine/serine rich protein, E3 ubiquitin ligase)
- TRIM22 (tripartite motif containing 22)
- TRMT2B (tRNA methyltransferase 2B)
- TTPAL (alpha tocopherol transfer protein like)
- TWF2 (twinfilin actin binding protein 2)
- UBQLN4 (ubiquilin 4)
- UCKL1 (uridine-cytidine kinase 1 like 1)
- USB1 (U6 snRNA biogenesis phosphodiesterase 1)
- WDR46 (WD repeat domain 46)
- XRCC2 (X-ray repair cross complementing 2)
- ZDHHC24 (zDHHC palmitoyltransferase 24)
- ZNF189 (zinc finger protein 189)
- ZNF268 (zinc finger protein 268)
- ZNF432 (zinc finger protein 432)
- ZNF573 (zinc finger protein 573)
